Set: CHRAC1
Species: Homo sapiens
Database: Harmonizome dataset CM4AI KOLF21J CRISPRi Gene Perturbation Atlas
Description: chromatin accessibility complex 1. CHRAC1 is a histone-fold protein that interacts with other histone-fold proteins to bind DNA in a sequence-independent manner. These histone-fold protein dimers combine within larger enzymatic complexes for DNA transcription, replication, and packaging.[supplied by OMIM, Apr 2004] (NCBI Entrez Gene Database, 54108)
Set type: gene perturbation
Association: gene-gene perturbation associations by differential expression of gene A following perturbation of gene B
Measurement: gene expression by RNA-seq

Increased expression (229):
PLCXD3, RIPPLY2, TRPC7, NFAM1, COL17A1, LPA, OR2B6, ALDH3B2, CDH10, LRRN4CL, BMP5, ANKRD65, LAMP5, SYCP1, ALOX15B, HNF4A, NT5DC4, PRSS21, C1orf232, LRRN4, ITGA8, TNFSF10, RFPL2, COL11A2, GPR61,
P2RY6, GPR55, ACVRL1, TMEM176B, TXNDC8, CRB1, TTLL8, CHRNG, FGD2, ASB15, CEMP1, PRICKLE4, LY86, TMPRSS11A, TPBGL, NDRG1, HES3, EPPIN, ARSF, SMIM40, OLIG2, RFPL3, PAX3, CA1, LRRC52,
GCKR, AVPR2, NCKAP1L, TKTL1, GJB1, OSR2, TBX15, CCNB3, KRT24, LRRC10B, MYOM3, LOC124900192, CCER2, SCEL, SMLR1, RSPH4A, APOBEC3A, UGT1A10, FOXC2, GC, DOK7, GBP1, GBP6, CIROZ, CIMIP4,
ANKRD42-DT, SPAAR, MINDY4B, MEIOSIN, H2AC1, CCDC187, ARX, SPATA25, TAF1L, CSAG2, OR2AT4, TMEM235, CBLN2, ANXA10, MAG, MTNR1B, NKX2-6, LIPF, OR2A2, AWAT2, TPTE, HNF1A, NPIPB8, PNPLA1, PTH,
C7orf57, SBSN, TCF23, MIA, GDF10, CPNE6, LGALS4, PHOX2A, SMYD1, CLIC5, APLNR, CLDN34, TESPA1, ADGRA1, KLHL6, BTNL3, TSPAN32, CALML3, MT1A, SP100, HCRT, ACKR1, LPAR5, C9orf57, C9orf50,
FZD1, CXCR2, CPSF4L, PTPN20, TAGAP, CLEC1A, PHGR1, GPR142, CASQ2, GOLGA8R, CFP, ZCCHC12, ENTPD8, LCN9, CAMK2B, WFDC6, ADAM8, SLC6A17, SPATA4, C16orf78, MAB21L3, CLCA4, TGM6, PF4V1, DLX1,
NLRP5, ARSH, GALR3, CLEC2B, ATP6V0D2, ANXA2R, ANXA8, MEIG1, MRGPRX3, TGM7, PITX1, AREG, ABCD2, ARG1, MLIP, ACADL, UBE2Q2, SRGAP1, PSME4, HCN3, ZFYVE1, MAP6, HSPA4L, MAPDA, VAMP3,
PPP1R13B, TM2D1, NHERF2, IL1RAP, MRPL2, CYB5R4, DDX4, ERICH6, OCIAD2, RNF139, NDUFB9, CERS2, SLU7, F2, TMEM100, MGST3, GPR22, TRIM72, FLI1, GRIN2C, SUN1, BATF2, ZNF552, TMIE, C10orf90,
ADAM21, ABCC11, CCDC180, AK2, H2BC9, HAX1, EHD2, DPH5, MAP2K7, AHSA1, CCT5, CGN, C19orf25, TMEM120A, SMARCE1, TRAM1, RAPGEF6, MYO5C, ALYREF, ZC3H12C, ZWINT, SEMA4D, ZNF563, GLT8D1, POLR3C,
DCAF4L1, METTL26, FAM169A, KLF10

Decreased expression (124):
PYGM PLD6 OVCH1 SLC8A3 MYH15 GABRA4 SCIMP SF3A1 IER5L PABPC1L2B PCDHGA12 TAF9B PCDHA3 ANKRD7 ERVFRD-1 LOC102723564 PNLDC1 ENPP6 CAPS PDZD9 AKAP7 VPREB3 LCN15 ABCG5 ENPEP
UBQLN2 CCN3 IL9R ITGA11 FCRLB ILDR2 SPMAP2L MUCL3 MYLK4 KLK15 SORBS2 MROH8 FADS6 CFAP299 PSORS1C1 MDFIC2 CLEC4D P2RY13 CATSPERG FAT2 ZNF527 JHY CREG2 SWAP70 DHX37
ZNF681 BTG2 NBR1 SYNGR3 CEP19 NBPF10 ZNF138 DPP8 CKAP5 NTF4 BRIX1 TSC2 LUC7L3 TRAF7 ZMAT1 RGL4 POLH PPTC7 KMT2E PRTG SLC16A7 GSG1L C19orf38 PRCD TCIRG1
MKNK1 LASP1 SEH1L REC114 HES4 AIG1 FAM20A STX5 BMP8B NYAP1 ACKR3 CCDC152 CHPT1 ALDH1A2 ANKMY1 ENTPD6 HEBP1 ZNF350 TTC29 SPG11 KIFAP3 ADAMTS2 PIDD1 ZNF333 ZFAND3
AHCYL1 NKD1 DPP3 TRPC4 AOAH ERN2 NHSL1 FUT1 RPUSD1 SNRPA1 AEBP1 SLC39A1 ACVR2B EFNB1 CNTN3 ABCD3 GADD45GIP1 IK TMTC3 TUBGCP3 GATC ZNF385B CYSTM1 RHBDF2
